Gene set: SBF1
Organism: Homo sapiens
Source: Harmonizome dataset CM4AI KOLF21J CRISPRi Gene Perturbation Atlas
Set type: gene perturbation
Association: gene-gene perturbation associations by differential expression of gene A following perturbation of gene B
Measurement: gene expression by RNA-seq
SET binding factor 1. This gene encodes a member of the protein-tyrosine phosphatase family. However, the encoded protein does not appear to be a catalytically active phosphatase because it lacks several amino acids in the catalytic pocket. This protein contains a Guanine nucleotide exchange factor (GEF) domain which is necessary for its role in growth and differentiation. Mutations in this gene have been associated with Charcot-Marie-Tooth disease 4B3. Pseudogenes of this gene have been defined on chromosomes 1 and 8. [provided by RefSeq, Dec 2014] (NCBI Entrez Gene Database, 6305)

Increased expression (223):
COL20A1, LRRC53, MUC5B, HBA1, FOXR1, MBD3L3, LILRB3, TCHHL1, TLX2, THRSP, GJB3, CDKN2B, NCF4, CEMP1, CDH5, IZUMO3, PGAM4, MAGEA1, FGL2, ZNF662, MILR1, UNC13C, LY6G6F, EDDM3A, IKZF3,
CRYAA, RTP3, SPAG8, PCDHGA11, IL23R, PODN, OR6B3, NEUROD1, RNF133, MYO1A, PTGS1, LCN10, LACTBL1, CX3CR1, SETSIP, HBB, LBX2, KRT72, MMP20, KCNJ1, ASCL5, SPMAP1, CCDC198, CPHXL2, STING1,
MCHR2, ROPN1L, RAX2, CWC22, TAF9B, GIPR, ANKRD40CL, CALHM5, MPIG6B, SPMAP2L, TMDD1, MDFIC2, CIBAR2, SEPTIN12, MAJIN, H2BW2, H2AC1, NFILZ, TSPAN8, ATP4B, ITK, PCDHA2, PRKAG3, FAM3D, NCBP2L,
NTRK2, NTRK1, GJA3, FAM187B, AKR1D1, TMCO2, GDF10, CLEC6A, CSAG1, PRG4, PNPLA1, OR2D3, TACR2, TCF23, SLC9A3, SLAMF6, ENPP7, ASCL1, CABP7, DQX1, CYP1A1, OAZ3, GLT1D1, AKNAD1, SPATA4,
COX6A2, RSPH10B, WNT7B, CST7, ZNF541, GP2, APOD, GP1BB, PRF1, FNDC9, TMEM132E, KCNK9, EREG, CHST5, SHOX2, LMOD2, ANKS4B, EGR3, DLX1, PENK, PSG6, CD27, DEFB135, KCNA7, IL27,
CCDC70, LRRC23, CRKL, CDH17, GSTA2, SIRPD, CHRNA2, HK3, C8G, CTXN2, ARL13A, ZC3H12D, COL9A2, AGAP2, ITGAX, NLRP5, DUOXA1, CYBB, APOL3, COL22A1, GPR50, FITM1, HSPB7, CMPK2, PRSS55,
POTEF, SLFN12L, GNG8, CHRFAM7A, IL10RA, GCSAML, GBA3, IL37, HEPACAM, SLX1A, AGBL4, CSF3R, AGBL5, LRRC31, KCNK15, MNMIP1, CRIP1, IRF7, IKZF1, ZNF333, FARP1, CPNE8, LTA4H, PLEKHM2, DMC1,
VCX, MRPS34, PTPRN, DPYD, TBC1D2B, STXBP4, CA9, OR52N2, MSRB1, SH3RF3, MATN1, ACTR8, NECAP1, RASGRF2, RRP12, ACVRL1, UPB1, BCS1L, SDR42E1, NUP210, MARS1, RPTOR, PANX1, APPL2, MTPN,
DNAH7, CMTR2, CAPN10, SMIM12, GEN1, ACAD11, DPP8, RFC1, TRPV1, EBF2, TMEM31, KCNC1, ZNF689, TMEM109, TM2D1, BRD9, ZBTB5, GFOD1, PAXIP1, SMAP2, ZNF584, C2CD2, PTTG1

Decreased expression (104):
- KIF12 (kinesin family member 12)
- TTN (titin)
- TMEM187 (transmembrane protein 187)
- TMEM100 (transmembrane protein 100)
- TUBB (tubulin beta class I)
- FREM2 (FRAS1 related extracellular matrix 2)
- AARSD1 (alanyl-tRNA synthetase domain containing 1)
- DGCR6 (DiGeorge syndrome critical region gene 6)
- SLC6A1 (solute carrier family 6 member 1)
- DIRAS2 (DIRAS family GTPase 2)
- GCKR (glucokinase regulator)
- SPINK13 (serine peptidase inhibitor Kazal type 13)
- PANO1 (proapoptotic nucleolar protein 1)
- PLA2G10 (phospholipase A2 group X)
- ATP1A4 (ATPase Na+/K+ transporting subunit alpha 4)
- ASAH2 (N-acylsphingosine amidohydrolase 2)
- SBF1 (SET binding factor 1)
- NAT16 (N-acetyltransferase 16 (putative))
- XPNPEP3 (X-prolyl aminopeptidase 3)
- ABCA10 (ATP binding cassette subfamily A member 10)
- PRKD1 (protein kinase D1)
- RSPH10B2 (radial spoke head 10 homolog B2)
- KLHL10 (kelch like family member 10)
- STPG4 (sperm-tail PG-rich repeat containing 4)
- KIFC1 (kinesin family member C1)
- ZNF750 (zinc finger protein 750)
- KY (kyphoscoliosis peptidase)
- ELOVL3 (ELOVL fatty acid elongase 3)
- RAMACL (RNA guanine-7 methyltransferase activating subunit like)
- P2RX2 (purinergic receptor P2X 2)
- KCNK4 (potassium two pore domain channel subfamily K member 4)
- CXCL16 (C-X-C motif chemokine ligand 16)
- GPR75 (G protein-coupled receptor 75)
- F11R (F11 receptor)
- CFAP43 (cilia and flagella associated protein 43)
- KLRF1 (killer cell lectin like receptor F1)
- CRCP (CGRP receptor component)
- NPTX1 (neuronal pentraxin 1)
- FAM217B (family with sequence similarity 217 member B)
- ZNG1B (Zn regulated GTPase metalloprotein activator 1B)
- AIFM2 (AIF family member 2, ferroptosis suppressor)
- CAMK2D (calcium/calmodulin dependent protein kinase II delta)
- SWI5 (SWI5 homologous recombination repair protein)
- TDP2 (tyrosyl-DNA phosphodiesterase 2)
- AP5S1 (adaptor related protein complex 5 subunit sigma 1)
- KLHDC1 (kelch domain containing 1)
- ABHD17A (abhydrolase domain containing 17A, depalmitoylase)
- PLAAT5 (phospholipase A and acyltransferase 5)
- BICD1 (BICD cargo adaptor 1)
- CHST6 (carbohydrate sulfotransferase 6)
- TBC1D9 (TBC1 domain family member 9)
- TYRO3 (TYRO3 protein tyrosine kinase)
- RNF112 (ring finger protein 112)
- GSTO1 (glutathione S-transferase omega 1)
- DUT (deoxyuridine triphosphatase)
- FLT4 (fms related receptor tyrosine kinase 4)
- CDPF1 (cysteine rich DPF motif domain containing 1)
- DERA (deoxyribose-phosphate aldolase)
- CDHR3 (cadherin related family member 3)
- GLCE (glucuronic acid epimerase)
- ZGLP1 (zinc finger GATA like protein 1)
- GPKOW (G-patch domain and KOW motifs)
- ZNF804A (zinc finger protein 804A)
- TSSK6 (testis specific serine kinase 6)
- SERPINI2 (serpin family I member 2)
- FXYD1 (FXYD domain containing ion transport regulator 1)
- ATRNL1 (attractin like 1)
- SLC7A7 (solute carrier family 7 member 7)
- PTPRK (protein tyrosine phosphatase receptor type K)
- OLFML1 (olfactomedin like 1)
- MMP28 (matrix metallopeptidase 28)
- ATP23 (ATP23 metallopeptidase and ATP synthase assembly factor homolog)
- CHCHD4 (coiled-coil-helix-coiled-coil-helix domain containing 4)
- CLN8 (CLN8 transmembrane ER and ERGIC protein)
- OR2H2 (olfactory receptor family 2 subfamily H member 2)
- ZC3H3 (zinc finger CCCH-type containing 3)
- ZMAT4 (zinc finger matrin-type 4)
- BMAL2 (basic helix-loop-helix ARNT like 2)
- RHOF (ras homolog family member F, filopodia associated)
- UBR7 (ubiquitin protein ligase E3 component n-recognin 7)
- BZW2 (basic leucine zipper and W2 domains 2)
- PSMC5 (proteasome 26S subunit, ATPase 5)
- SYVN1 (synoviolin 1)
- SSC5D (scavenger receptor cysteine rich family member with 5 domains)
- SCRN3 (secernin 3)
- PPIL2 (peptidylprolyl isomerase like 2)
- SEMA5A (semaphorin 5A)
- TNN (tenascin N)
- NOSTRIN (nitric oxide synthase trafficking)
- RDM1 (RAD52 motif containing 1)
- ZNF395 (zinc finger protein 395)
- TRAF5 (TNF receptor associated factor 5)
- SYPL2 (synaptophysin like 2)
- NUDT6 (nudix hydrolase 6)
- TOP1MT (DNA topoisomerase I mitochondrial)
- ATCAY (ATCAY kinesin light chain interacting caytaxin)
- MTX1 (metaxin 1)
- TMED1 (transmembrane p24 trafficking protein 1)
- WDR83 (WD repeat domain 83)
- B4GAT1 (beta-1,4-glucuronyltransferase 1)
- ARL2 (ARF like GTPase 2)
- ALAD (aminolevulinate dehydratase)
- VAPA (VAMP associated protein A)
- ZNF711 (ZFX family zinc finger ZNF711)
